Gene set: GSE138789 0 V 2 METFORMIN HUMAN
Species: Homo sapiens
Database: Enrichr library RummaGEO DrugPerturbations 2025
Study: GSE138789
Set type: genes differentially expressed after treatment with a drug or compound
Resource: https://rummageo.com/

Up-regulated or higher (46):
TNFSF15 CLDN1 ABI3BP PDCD1LG2 F3 HBEGF PDE1C SLC5A3 MPP4 SERPINA9 FILIP1 IL1A EPG5 NABP1 ITGA6 SFRP1 SVEP1 RAB3B NCF2 RGMB AOX1 ACD CDCP1 TLR2 DGKI
TPBG CD274 ARHGEF28 SRPX2 NIBAN1 NRP2 MYCT1 LAMC2 PAPPA OXTR SERPINB7 PTPRB OTOGL IGFBP5 ARG2 IL24 NFYA ENPP2 CPED1 TOX4 ADAMTS1

Down-regulated or lower (10):
- ACTA2 (actin alpha 2, smooth muscle)
- CACNA1B (calcium voltage-gated channel subunit alpha1 B)
- DHRS9 (dehydrogenase/reductase 9)
- EFHD1 (EF-hand domain family member D1)
- HEYL (hes related family bHLH transcription factor with YRPW motif like)
- MMP1 (matrix metallopeptidase 1)
- NREP (neuronal regeneration related protein)
- PDE3A (phosphodiesterase 3A)
- SHISA2 (shisa family member 2)
- TXNIP (thioredoxin interacting protein)
